Organism: Homo sapiens
Source: Enrichr library LINCS L1000 Chem Pert
Set type: genes differentially expressed after treatment with a drug or compound
Resource: https://clue.io/

Up-regulated or higher (30):
- HADHA (hydroxyacyl-CoA dehydrogenase trifunctional multienzyme complex subunit alpha)
- BAG4 (BAG cochaperone 4)
- CD93 (CD93 molecule)
- B3GALT1 (beta-1,3-galactosyltransferase 1)
- CLN3 (CLN3 lysosomal/endosomal transmembrane protein, battenin)
- ERGIC3 (ERGIC and golgi 3)
- HLTF (helicase like transcription factor)
- MAPKAPK5-AS1 (MAPKAPK5 antisense RNA 1)
- NUP93 (nucleoporin 93)
- TMEM258 (transmembrane protein 258)
- EP300 (EP300 lysine acetyltransferase)
- CBL (Cbl proto-oncogene)
- DTL (denticleless E3 ubiquitin protein ligase adapter)
- ABCC8 (ATP binding cassette subfamily C member 8)
- AKIRIN2-AS1
- HEBP1 (heme binding protein 1)
- CEBPE (CCAAT enhancer binding protein epsilon)
- PTK2B (protein tyrosine kinase 2 beta)
- HEG1 (heart development protein with EGF like domains 1)
- POLD4 (DNA polymerase delta 4, accessory subunit)
- AMZ2 (archaelysin family metallopeptidase 2)
- BNC2 (basonuclin zinc finger protein 2)
- CD81 (CD81 molecule)
- NTRK2 (neurotrophic receptor tyrosine kinase 2)
- RFX1 (regulatory factor X1)
- SYNGR3 (synaptogyrin 3)
- HLF (HLF transcription factor, PAR bZIP family member)
- ALDOB (aldolase, fructose-bisphosphate B)
- ASF1A (anti-silencing function 1A histone chaperone)
- MELK (maternal embryonic leucine zipper kinase)

Down-regulated or lower (20):
EBP, PTPN13, ZXDB, UBR5, ARID3B, COPS8, DUSP3, MAP2K2, IL16, GPLD1, TANC2, DPF2, TGM1, NCR3, CCNC, WASF3, PTPRF, PPID, GABBR2, UBR7

Gene set: CPC007 HT29 6H-fu jmbii227b-10.0
